Gene list: CRCGN012_HEPG2_24H:E23
Species: Homo sapiens
Database: Harmonizome dataset Carcinogenome Chemical Perturbation Carcinogenicity Signatures
Description: telone ii 2.51 um perturbation at 24 h in HEPG2 (Carcinogenome)
Set type: small molecule perturbation
Association: gene-small molecule perturbation associations by differential expression of gene following small molecule perturbation
Measurement: gene expression by L1000 assay

Increased expression (27):
- HERC6 (HECT and RLD domain containing E3 ubiquitin protein ligase family member 6)
- CIAO3 (cytosolic iron-sulfur assembly component 3)
- NOTCH1 (notch receptor 1)
- CHMP6 (charged multivesicular body protein 6)
- CSK (C-terminal Src kinase)
- SLC27A3 (solute carrier family 27 member 3)
- E2F2 (E2F transcription factor 2)
- PPARG (peroxisome proliferator activated receptor gamma)
- JADE2 (jade family PHD finger 2)
- SQOR (sulfide quinone oxidoreductase)
- SATB1 (SATB homeobox 1)
- PRKCH (protein kinase C eta)
- CHN1 (chimerin 1)
- NENF (neudesin neurotrophic factor)
- KCNK1 (potassium two pore domain channel subfamily K member 1)
- LCN2 (lipocalin 2)
- PLSCR3 (phospholipid scramblase 3)
- TIAM1 (TIAM Rac1 associated GEF 1)
- TEX10 (testis expressed 10)
- PRR15L (proline rich 15 like)
- FZD7 (frizzled class receptor 7)
- DDX60 (DExD/H-box helicase 60)
- IKBKE (inhibitor of nuclear factor kappa B kinase subunit epsilon)
- OAS2 (2'-5'-oligoadenylate synthetase 2)
- MX1 (MX dynamin like GTPase 1)
- CLPX (caseinolytic mitochondrial matrix peptidase chaperone subunit X)
- PCNA (proliferating cell nuclear antigen)

Decreased expression (15):
HACD3 DNAJA3 POLR2I KDM3A LOC124907782 ITGB1BP1 ERBB2 CD320 ERC2 TBCB EIF5 CD58 ZMIZ1 TMEM147 CAPNS1
